Organism: Homo sapiens
Source: Harmonizome dataset LINCS L1000 CMAP Chemical Perturbation Consensus Signatures
Set type: small molecule perturbation
Association: gene-small molecule associations by differential expression of gene following small molecule perturbation
Measurement: gene expression by L1000 assay

Increased expression (247):
DIDO1, MS4A2, PDE12, RTCB, HARS1, SAP30BP, H2BC17, NUCLEOLIN, IMPG2, PKD2L2, LARP4B, SACK1E, PRORP, PDCD11, HYDIN, GAL, LINC01587, SEC14L5, H2BC3, MTNR1B, H3C1, RETN, MGAT5, PSMC5, VENTXP1,
LBX1, H2AC14, MAP7D3, SECTM1, SART3, NRSN2, UGT2A3, HJURP, HOXB9, ZNF385D, AJAP1, TTLL4, HIVEP3, CALML5, HMGA2, CLCA3P, ANKRD36BP2, CHAF1A, DNAJC7, KRTAP4-7, EIF3K, ROGDI, STX2, AATF, SNRNP40,
NOP2, GRWD1, KRT37, ZNF780B, FTSJ3, GNRHR, TACO1, LGALS2, OR2B6, ACTR5, PMCHL1, GRIK1, ITM2C, IL1RAPL1, PNLIPRP2, VILL, PIGR, CPLANE2, IFNA2, RIGI, CPNE6, CAPN6, F2RL2, HSPB1, ACOX2,
NUBP2, GPATCH1, PTCD3, TAS2R7, BCS1L, KREMEN2, TRAF3IP3, ZC4H2, SNRPA, PRDM11, TEX12, SLC15A3, EMP3, KCNAB3, PREB, WDR74, FIRRM, TWNK, IL11, SSUH2, EIF5A, MAST1, AUNIP, H2BC9, EIF2B5,
GPR20, DSG1, ATP5F1B, CNTNAP2, CALB2, FANCC, PRODH, H3-4, RRP12, XRCC6, ABCD2, IL19, CMA1, H2AC13, INSRR, MMS19, FST, CSTF2, IFNA8, PSMD1, DHFRP3, CWF19L1, TUBB1, RGSL1, EIF2B3,
CCHCR1, FOXF1, GYPE, BCL2L10, BCCIP, CHRNA1, H1-10, GPD1, JAM3, SMAD9, CA5A, RXFP3, PYCARD, ACOXL, FGF2, LILRP2, AGRP, SLC26A3, MAML3, KCNH2, ALOX12B, APLP1, TRIM3, NTF3, ARHGAP25,
HRH4, ANXA6, WDR46, ANAPC1, PPM1F, DNAJC1, SZRD1, FADD, FAF1, USH1C, GPATCH4, CHST10, MCM10, DLK1, ZNF674, ZNF675, BYSL, SBSPON, PCDHGB6, KIAA1614, PKMYT1, LAS1L, ROCK2, KRT76, KNL1,
TTC1, IPPK, ZMAT4, NECAP2, MOG, IFNA6, TBL3, ABCG2, NOC3L, NALF2, UNC93A, NR5A2, NAT10, MAGEC3, UCK2, GPA33, H2BC14, PARM1, SP140L, MRPS34, RPAIN, DNAH9, H2AC8, CTNNBL1, DDX56,
C11orf21, ARHGAP24, RASSF1, USP13, URB2, SRSF7, RTEL1, DNMBP, KBTBD11, POLR1F, MAPK14, TRIM14, CLDN6, AQP3, PDLIM4, STMN3, IL11RA, MTRF1L, MOS, SRPK3, P2RY4, TRHDE, KCNK12, TUBAL3, BPESC1,
PDE11A, AZGP1P1, RAD52, SAE1, TFAP2B, POP1, DDX31, NELL1, SLC18A2, AMELX, AGBL3, FLNC, GRPEL1, RHBDL1, FOXC2, NOL11, DDX10, S100A7, TPH1, CZIB, KIAA1549L, MDM4

Decreased expression (234):
ATMIN, TRIB1, OXCT1, BAZ2B, GOLPH3, ERMP1, TM9SF2, GMNN, ACSL1, ACRV1, ERO1A, C5orf22, FAM3C, LRRC40, VAPA, MYL12B, PSMG2, PPP4R1, SOS2, ALDH5A1, TNFRSF9, CAPZA1, KLHL2, TYMS, PHLDA2,
CPNE3, PDCL, TDO2, SLC12A8, TAF2, RAB2A, IL1R1, RDH11, TMEM106B, SHANK2, C1D, PIK3C2A, ANKRD12, HIF1A, CAT, CMPK1, E2F3, ACSBG2, STXBP3, CAMSAP2, PLA1A, EGR2, HPRT1, AKAP11, PIGN,
UBE2D1, TAB2, RAP1A, SLC67A1, HACD2, ALDOC, GALNT1, EPB41L2, LAMP2, SUSD6, TMEM50A, RALBP1, IL1RAP, UBXN2B, VPS26A, ZNF550, ABI1, GMFB, KDSR, JAG1, SHCBP1L, CMTM6, RGS17, TMX1, PPP1CB,
GOLGA8A, ELF3, UFL1, LINC00667, F5, ZC2HC1A, SVEP1, ACSL4, MUC1, MAF, EPOR, MAPK1IP1L, NAA50, EOGT, LYPLA1, ATP6AP2, VPS4B, SELENOP, NAMPT, DCN, RAB6A, ZNF587, TMX4, SMAD2, AFDN-DT,
LRP12, ZNF443, SGPL1, ACBD3, CRB1, PEX11B, OSBPL8, RAB22A, SLC30A9, SPTSSA, AHR, SEC23B, PKD2, PELI1, MMD, PARD6A, RNF6, DERL1, FBXO34, NOL4, TIPRL, ZMPSTE24, ARHGEF12, CNIH1, THBS2,
APPBP2, KDELR2, LY75, CPD, AP5M1, PAQR3, DCUN1D1, CBLB, TANC2, SEH1L, SECISBP2L, GPR137B, RNF144A, NAPG, APOOL, USP32P2, CHSY1, LZTS3, SIM2, FRMD4B, DHPS, KATNBL1, SLC19A2, MIR124-1HG, LPIN2,
CAPZA2, FBXO9, IFNGR1, ACTL6A, KCND2, ATP6V1A, MMP19, OLR1, GNPTAB, PSMG1, TARS1, RNF19A, R3HDM2, FECH, CBR4, UBE2W, RECQL, NNMT, TSBP1, NDUFV2, LPGAT1, RNF38, TMEM9B, DECR1, SPINT1,
BICD1, ACTR2, SMARCA2, NDUFA5, STEAP1, NPTN, AMIGO2, RFK, MIA3, PPP2R5C, VSIG4, LAMC2, STK38L, FOXO1, DZANK1, MAP3K5, GNG10, CCNG2, HECTD4, PTBP2, ZNF606, F7, SNAP23, RPS25, FZD3,
PDGFB, FZD6, GAS1, DCAF4, GLS, MON1B, MYL12A, HPS5, AREL1, SMNDC1, API5, PRELID3B, MED23, RECK, SKI, NDST2, TRAPPC2, SYT17, IMPA1, ANXA7, SRSF11, EGR3, HNMT, GOLT1B, PPP1R16B,
G3BP1, IDH1, ZNF318, MAP3K4, ADARB1, ANKRA2, CCDC7, CBX3, MEX3C

Gene list: BRD-K17850764
